Gene set: CRCGN015_MCF10A_48H:E22
Species: Homo sapiens
Database: Harmonizome dataset Carcinogenome Chemical Perturbation Carcinogenicity Signatures
Description: norethindrone 100.09 um perturbation at 48 h in MCF10A (Carcinogenome)
Set type: small molecule perturbation
Association: gene-small molecule perturbation associations by differential expression of gene following small molecule perturbation
Measurement: gene expression by L1000 assay

Increased expression (58):
- DNAJB2 (DnaJ heat shock protein family (Hsp40) member B2)
- ANO10 (anoctamin 10)
- FHL2 (four and a half LIM domains 2)
- SNX11 (sorting nexin 11)
- BZW2 (basic leucine zipper and W2 domains 2)
- NUCB2 (nucleobindin 2)
- GLRX (glutaredoxin)
- DYNLT3 (dynein light chain Tctex-type 3)
- GDI1 (GDP dissociation inhibitor 1)
- TXNRD1 (thioredoxin reductase 1)
- SQSTM1 (sequestosome 1)
- ST6GALNAC2 (ST6 N-acetylgalactosaminide alpha-2,6-sialyltransferase 2)
- MVP (major vault protein)
- DUSP4 (dual specificity phosphatase 4)
- SLC38A10 (solute carrier family 38 member 10)
- DUSP6 (dual specificity phosphatase 6)
- VPS8 (VPS8 subunit of CORVET complex)
- IL4R (interleukin 4 receptor)
- SIL1 (SIL1 nucleotide exchange factor)
- CHPF2 (chondroitin polymerizing factor 2)
- NAGK (N-acetylglucosamine kinase)
- P4HA2 (prolyl 4-hydroxylase subunit alpha 2)
- DYNC1LI2 (dynein cytoplasmic 1 light intermediate chain 2)
- GFPT1 (glutamine--fructose-6-phosphate transaminase 1)
- GCNT3 (glucosaminyl (N-acetyl) transferase 3, mucin type)
- DUSP5 (dual specificity phosphatase 5)
- CDPF1 (cysteine rich DPF motif domain containing 1)
- CLTC (clathrin heavy chain)
- TNFAIP1 (TNF alpha induced protein 1)
- MINDY3 (MINDY lysine 48 deubiquitinase 3)
- ATG4A (autophagy related 4A cysteine peptidase)
- POLD4 (DNA polymerase delta 4, accessory subunit)
- MAGED2 (MAGE family member D2)
- NSF (N-ethylmaleimide sensitive factor, vesicle fusing ATPase)
- RTL8C (retrotransposon Gag like 8C)
- PPP2R5B (protein phosphatase 2 regulatory subunit B'beta)
- SLC67A1 (solute carrier family 67 member 1)
- LTBR (lymphotoxin beta receptor)
- KXD1 (KxDL motif containing 1)
- LRP10 (LDL receptor related protein 10)
- IFI35 (interferon induced protein 35)
- EPB41L3 (erythrocyte membrane protein band 4.1 like 3)
- SAMD9 (sterile alpha motif domain containing 9)
- APOL6 (apolipoprotein L6)
- MLLT11 (MLLT11 transcription factor 7 cofactor)
- PCK2 (phosphoenolpyruvate carboxykinase 2, mitochondrial)
- CHGB (chromogranin B)
- IFI6 (interferon alpha inducible protein 6)
- TFF3 (trefoil factor 3)
- NECTIN2 (nectin cell adhesion molecule 2)
- BPNT1 (3'(2'), 5'-bisphosphate nucleotidase 1)
- TSPAN13 (tetraspanin 13)
- PARP12 (poly(ADP-ribose) polymerase family member 12)
- LYPD3 (LY6/PLAUR domain containing 3)
- NCSTN (nicastrin)
- RNF34 (ring finger protein 34)
- HSPB1 (heat shock protein family B (small) member 1)
- STRADA (STE20 related adaptor alpha)

Decreased expression (144):
SLC35F2, CCNB2, KIF14, LDHB, CDC20, MAD2L1, NEK2, TWNK, HMGB2, FOXM1, NDC1, SMNDC1, MELK, CCNA2, UBE2C, SNX7, PLK1, ASPM, KIF20A, BIRC5, CENPA, LBR, GAR1, MYC, HSPA1A,
TSC22D3, CDC25B, OIP5, GPSM2, SF3A3, PSMG1, TOP2A, MIS18A, TRIP13, RPA3, TTK, RXYLT1, SNRPE, PAK1IP1, KIF11, HADH, NCAPD3, LSM6, ADH5, KANSL2, EXOSC8, PCOLCE, PPP2R3C, RPIA, KIF4A,
PPIH, CDK4, GPHN, DEPDC1, ZNF263, AGPAT5, EXOSC5, PER1, DLGAP5, RLIG1, TCEAL4, FANCI, RUVBL1, DBF4, CETN3, LSM5, ZBTB16, KIF18A, HMMR, CDC25C, ZFAND1, RAI14, FIRRM, KIF15, PIMREG,
RFC3, TPX2, H2AZ1, TACC3, SPC25, DZIP1, PROSER1, EXO1, ALPL, PARPBP, TROAP, CEP55, WDR77, MYBL2, EBAG9, RPP30, NOLC1, SNRPG, SCML2, TDP1, CKS1B, PDK4, OSBPL11, SPDL1, USP39,
CSRP2, DEK, UBR7, NOP14, ADRB2, ECT2, ACOD1, SINHCAF, ITGB3BP, BBS10, CDCA3, DDIT4, DCK, FBL, LSM3, PSRC1, SLC25A32, PRC1, TTC27, NFKBIA, CUTC, PYDC1, YTHDF1, NOC3L, ATAD2,
ANXA3, POLE2, EBNA1BP2, IPO4, INTS13, CDCA8, HMGB1, SNRPA, SRSF3, SNRPD2, PNRC2, SS18L2, FKBP5, RBM22, TMEM243, UTP14A, PPRC1, LMNB1, TAF5
